Gene set: CPC006 HCC515 6H-menadione-10.0
Species: Homo sapiens
Database: Enrichr library LINCS L1000 Chem Pert
Set type: genes differentially expressed after treatment with a drug or compound
Resource: https://clue.io/

Up-regulated or higher (46):
ABCA6, AMDHD2, ANK2, ARHGAP35, ATP2A3, ATXN10, BCL10, BNC2, CCKAR, CD84, CEP76, CMAS, CPNE6, CRBN, EDA2R, FBXO11, HEMK1, HNRNPH2, IGHM, IMPG1, ITGB1BP1, KCNK5, NR3C1, PLXDC1, PLXNA1,
POLD4, POLR1HASP, PROS1, PRPF18, PRX, PTK2B, RFPL2, RFX1, RGS5, RPL18, SIKE1, SLC22A1, SLC3A2, SSTR3, TANC2, TLE6, ZNF839, ZRSR2, ZSCAN16, ZYX, ZZEF1

Down-regulated or lower (24):
RENBP, TP53BP1, DPP4, CCNC, DLG3, CLTA, CLDN11, CCL18, ARID1A, RFC2, RETREG2, ATP6V1E1, GNAS, CLEC7A, LMF2, ASS1, DIMT1, CHML, FAM234B, EPCAM, WIPF2, APIP, PDE4DIP, API5
